yohimbic acid
Homo sapiens, DSigDB

Evidence: expression signature from Connectivity Map microarrays

Down in HL60 cells (9):
ANKRD12 EEF1D EEF1E1 ENO1 HSP90B1 MRPL52 PGK1 TXN VDAC3

Up in HL60 cells (1):
- CUL4B (cullin 4B)

Up in MCF7 cells (1):
- CYP1B1 (cytochrome P450 family 1 subfamily B member 1)

Down in PC3 cells (82):
ABO ADAMTS2 ANGPT2 ANK2 AZGP1 BFSP1 BTF3P11 CCL5 CDH6 CEACAM7 DMP1 ENPEP FCAR FGFR2 FLT3LG FRMD4B GABRA3 GRM8 H1-5 HAB1 HABP4 HMGB1P17 IFT74 IL1RN KLF1
KMT2D KRT8P17 LILRB2 LILRB5 LIN7A LOC100996724 LOC100996761 LOC653513 LRTM1 MAGI2 MAP1A MIR622 MLLT10P1 MRE11 MSMB MUC5AC NRG1 NRP2 PAX8 PBRM1 PDE4DIP PDX1 PHF3 PLA2G2F PRB1
PRB4 PTEN PTGER3 RABEP1 RBPMS S100A8 SEMA6A SIGLEC8 SIX3 SLC11A1 SMARCE1P2 SMR3B SPAG8 SPANXB1 SPANXC SPANXD SPRR1A SPRR2B SSX1 TACR1 TBX5 TFAP2B TJP3 TNP1 TSSK2
UTP14A VPS16 ZC3H7B ZNF440 ZNF749 ZNF81 ZPR1P1

Up in PC3 cells (24):
GABBR1, LOC100505915, PABPN1, NEAT1, SCD5, PRKAA1, AP5Z1, ZMYM2, LRRC37A3, ALMS1, SF1, MIR612, LINC00597, SPTAN1, GRB10, MZT2B, DLG5, TRAPPC10, ZC3H7B, NF1, SLC25A37, MTCL2, MPZL1, NANOG
